Organism: Homo sapiens
Source: Enrichr library Proteomics Drug Atlas 2023
Set type: proteins whose abundance changes after treatment with a compound
Resource: https://www.nature.com/articles/s41587-022-01539-0

Up-regulated or higher (146):
ABHD2, ABTB2, ADCK1, ADCY10, ADGRL1, AHNAK2, ALAS1, ANKH, ANKLE1, ANO1, AREG, ARG2, ARHGEF2, ASNS, AXL, BCAM, BCOR, BICRAL, C1QTNF3, C4BPA, CALU, CCDC158, CCDC91, CD55, CEBPB,
CELSR3, CLDN3, COL7A1, CTBS, DUSP4, ELAC1, ENTPD5, EPHA2, ERRFI1, F3, FAM241A, FBXL4, FGF19, FGF2, FLNB, GAS6, GDF15, GLI4, GLRX2, GPT2, GRID1, GTPBP2, HIVEP1, HOXB9, IFIH1,
INHBA, INPP5J, IRS2, ITGA6, ITGB1, KDM6B, KIAA1191, KLF4, LAMB3, LAMC2, LRRK1, MANEAL, MAP1B, MEGF8, MT2A, MTHFD2, MUC16, NDUFA11, NFE2L2, NIBAN1, NIPSNAP3A, NOS1AP, NRP1, NRXN3, NT5E,
NTSR1, PCBD1, PCK2, PCLO, PDCD4, PHGDH, PLAU, PLAUR, PLIN2, PLPP3, POF1B, PRG4, PRNP, PRSS8, PSAT1, PSMC1, PSPH, PYGB, PYGM, R3HDM4, RBCK1, RBMXL2, RNASE4, SEL1L3, SERPINB8,
SERPINE1, SESN2, SGSH, SHPRH, SLC1A4, SLC20A1, SLC25A16, SLC2A3, SLC38A1, SLC38A2, SLC3A2, SLC67A1, SLC6A9, SLC7A1, SLC7A11, SLC7A5, SLFN5, SMIM19, SPRY4, STAB1, STC2, STEAP2, SUCLG2, SYNE3, TCHP,
THSD4, TIGD1, TMC4, TMEM132A, TMEM161A, TMEM192, TMEM260, TMEM41B, TMEM63A, TNFRSF6B, TUBE1, TULP4, UBE2Q2, UPP1, WDR5B, ZFP36, ZKSCAN2, ZNF561, ZNF7, ZNF768, ZNF888

Down-regulated or lower (146):
UBE2C, GSTM5, GPD1, ACTN3, DOHH, CDC6, CRABP2, KNSTRN, MYH4, TYMS, INCENP, GTSE1, TPST1, LRR1, AURKA, SCD, MRFAP1, ZC4H2, PLK4, JAK3, ELF3, JPT1, CDCA3, TROAP, LZTS1,
TRAFD1, BTBD7, MYOM2, SLF2, ACTN2, ALK, PLK1, MYH2, IFI30, CKM, TPM2, PRR11, CYBA, TNNC2, CDC34, SPAG5, HSPA1L, CIAO2B, UBE2B, NDRG2, PRAME, SKP2, MED29, NRIP1, F10,
PSRC1, SCNN1A, PTTG1, DLGAP5, TINAGL1, GLUL, PITX2, NUDT14, SMTN, SEMA3F, SHCBP1, S100A2, MYBPC2, CDCA2, MYH1, MYH6, PITPNM2, DUSP14, KGD4, HPCAL4, TIPE1, BLOC1S3, KPNA2, COMMD9, METTL17,
NSUN3, ENC1, ENTPD7, TK1, NOTCH3, DEPDC7, COX7A2, TMEM98, MYH7B, CCNDBP1, FBXW5, HLA-E, VAV1, SSNA1, KIAA0513, PSIP1, TOP2A, ZRANB1, KIF20A, KLHL21, TNFSF9, ATP2A1, TPM1, ARID5B, TRIB1,
IRAK2, BUB1, GEMIN7, FGFBP1, CCNB1, YAP1, UBE2A, NR4A2, HSPA2, SOX4, CKMT2, ALPK3, B4GALNT1, TTN, ALG13, DES, CLTCL1, PEA15, UBE2S, NDFIP1, THAP3, CEP55, PDP2, MYH7, HOXB7,
BCL2L12, RLIM, BIRC5, DLD, RNF26, ADARB1, ABCF1, KLHL15, VIM, MYBPC1, GMCL1, MYH8, CLSTN3, DHRS2, CCNB2, TNNI2, AURKB, PCLAF, KCTD5, PCSK9, PRKCH

Gene set: Mubritinib
